Organism: Homo sapiens
Source: CM4AI KOLF21J CRISPRi Gene Perturbation Atlas, Harmonizome

Up-regulated genes (222):
ACE2, ACOX2, ACTR6, ADAMDEC1, ADD3, AEBP1, AFDN, AGR3, AIMP1, AIPL1, ALDH3B1, ALDOB, AMER3, ANGPTL8, ANKRD44, APBB1IP, APOC4, ATP2A1, B3GNT8, BAIAP2L2, BCAT2, BHLHA9, BTNL9, C1orf167, C20orf202,
C3orf22, CATIP, CCDC157, CCDC185, CCDC191, CCDC195, CCDC198, CCDC27, CCIN, CCL5, CCN5, CD5, CDHR4, CEP295NL, CFAP97D2, CHRNA10, CHRND, CIMAP1B, CLYBL, CORO6, CST1, CTC1, CTXND2, DCDC2B, DERPC,
DHH, DPPA3, DRD5, DUSP19, EBLN1, EIF3CL, ERMN, ERVW-1, ESPNL, F2, FAM151A, FAM180A, FAM3A, FBXO11, FGF3, FKBP1B, FLNB, FOXR1, FSD1L, GABRA6, GALNT5, GCGR, GCLC, GCSAM, GGACT,
GH1, GJA3, GJB1, GLS2, GLUD2, GNAI1, GNG5B, GNPDA1, GPR132, GPR150, GPR179, GPR85, GPRC5D, GREB1, GSC, GSTT2, GYS2, H4C14, HBA1, HEMK1, HES2, HNF1B, HPCAL4, HS6ST1, HSPA6,
IBSP, IMPG2, ISL2, ITIH6, ITPKB, KCNA5, KCNK2, KCNN4, KCNS3, KISS1, KLF5, LCNL1, LHX9, LIMS3, LOC114841035, LRG1, LRRC14, LRRC25, LRRC74A, LRRK2, LRRN4, LTB, LTF, LTK, MAGEA6,
MAGOH, MAML3, MAP4K3, MAPK11, MIOX, MLIP, MR1, MTMR11, MYO1A, NAPSA, NASP, NEUROG3, NHERF4, NOMO3, NOTCH2NLB, NPAP1, NPB, NPM3, OR2I1, PAGE4, PCDHA2, PCDHB11, PCDHGA12, PDE6G, PEX11B,
PGC, PGM5, PGS1, PLPP4, PNMA5, POU3F2, PRAP1, PTK2B, PTPN22, PTPRZ1, PXDC1, RASL11B, RBFOX1, RESF1, RGPD3, RGS11, RHEX, RIC1, RNASEH2B, RNPC3, RPL3L, RSPH4A, RSPO3, SAMD15, SAP30,
SCRT1, SEC14L3, SIX6, SLC25A34, SLC46A2, SLC6A19, SLC6A2, SLCO1B3, SND1, SPAM1, SPHKAP, SPINK6, SPTA1, SYCP2, TAF8, TAOK2, TBC1D10B, TCEA3, TEFM, TEX19, TMCO6, TMEM150B, TMEM270, TMSB15B, TPTE,
TRAPPC2B, TRIM61, TRPC5OS, TRPM3, TSPAN32, TSPAN4, TTBK1, TXNL4B, UCN3, UGT1A8, VCX3A, VSIG8, WDR27, WFDC6, WFDC8, WFDC9, ZBED5, ZDHHC5, ZNF414, ZNF804A, ZSCAN12, ZSWIM2

Silenced gene: ZC3H7A
